Set: 15d nifedipine
Species: Rattus norvegicus
Database: Enrichr library TG GATES 2020
Set type: genes differentially expressed in rat or human cells and tissues after a compound
Resource: https://toxico.nibiohn.go.jp/english/

Genes (193):
Ablim3, Abtb3, Acot4, Agxt, Akr7a3, Aldh1a1, Amotl2, Apoa4, App, Por, Arhgef7, Aspa, Asrgl1, Atp8b1, Atxn1l, Atxn7l1, Aurka, Bag2, Bhlhe40, C2h1orf162, Cask, Ccl26, Ccnb1, Cdc20, Cdca3,
Cdkn3, Cebpz, Ces1d, Chd7, Cib2, Cirbp, Coq10b, Cpa3, Cpd, Crybg2, Ctse, Cyb561, Cyfip2, Cyp1a1, Cyp1a2, Cyp26a1, Cyp26b1, Cyp3a2, Cyp3a23-3a1, Cyp8b1, Dido1, Dmxl1, Dnajb14, Dusp1, Edc3,
Eeig2, Epha3, Ephx1, Eri2, Fam117b, Fam185a, Fam89a, Fbxl17l1, Fgf1, Flvcr2, Gadl1, Gclc, Gimap4, Gins1, Gnmt, Grem2, Gsta3, Gstm2, Gstt3, Gzma, Hdip1, Hook3, Hsd17b2, Hsdl2, Hspa1a,
Hyal3, Ifi44l, Il13ra2, Il7, Irf2bpl, Itga6, Itsn2, Jam2, Kcnj8, Kiaa0040, Klf2, Klf9, Krt19, Lama3, Lcp2, Cdk1, Lmcd1, LOC102554026, LOC102557498, LOC500013, Lox, Lratd2, Lrrc32, Ltbp1, Ltc4s,
Lurap1l, Mbp, Mcm10, Mcm6, Mcpt1, Mdc1, Me1, Mfhas1, Mgat4b, Mmgt1, Mturn, Nat8, Nat8f5, Nek9, Nfatc1, Nnmt, NUDT10, Nufip2, Nupr1, Otulinl, Pabpn1, Pbk, Pdzrn3, Pggt1b, Pgm2l1,
Pigl, Plekhb1, Plin2, Plxnc1, Pmp22, Poteml2, Ppil4, Pptc7, Prkce, Prlr, Ptgfr, Ptprs, R3hdm2, Raph1, Rbms1, Rcan2, Resf1, Rgs5, Rif1, Rin2, Ripk2, Rnf138, RT1-Ba, RT1-CE1, RT1-CE16,
Rt1-ec2, RT1-S3, RT1-T24-4, Rtp3, Sall1, Scaper, Senp7, Sertad4, Slc15a3, Slc22a23, Slc22a4, Slc31a2, Slc34a2, Slco1a4, Slfn5, Snrnp48, Spag9, Spc25, Spin2b, Spink1, Sult2a6, Tap1, Tardbp, Tatdn3, Tcf19,
Tiparp, Tmem150c, Tmem163, Tmem50b, Tubb6, Txnrd3, Ubap2, Ugt2b1, Ugt2b34, Ugt2b34l1, Vav2, Vnn1, Vps37b, Zcchc7, Zdhhc23, Zfp84, Zfp90, Zfx
